CRCGN015_HEPG2_48H:H02
Homo sapiens, Harmonizome dataset Carcinogenome Chemical Perturbation Carcinogenicity Signatures

3,3'-dimethoxybenzidine.2hcl 33.82 um perturbation at 48 h in HEPG2 (Carcinogenome)

Set type: small molecule perturbation
Association: gene-small molecule perturbation associations by differential expression of gene following small molecule perturbation
Measurement: gene expression by L1000 assay

Increased expression (8):
- P4HTM (prolyl 4-hydroxylase, transmembrane)
- TESK1 (testis associated actin remodelling kinase 1)
- ATP11B (ATPase phospholipid transporting 11B (putative))
- MTHFD2 (methylenetetrahydrofolate dehydrogenase (NADP+ dependent) 2, methenyltetrahydrofolate cyclohydrolase)
- STOML2 (stomatin like 2)
- TRIB3 (tribbles pseudokinase 3)
- ASNS (asparagine synthetase (glutamine-hydrolyzing))
- TMEM184B (transmembrane protein 184B)

Decreased expression (13):
- TNFRSF21 (TNF receptor superfamily member 21)
- KDM3A (lysine demethylase 3A)
- CXADR (CXADR cell adhesion molecule)
- CDC20 (cell division cycle 20)
- HEATR1 (HEAT repeat containing 1)
- MT1X (metallothionein 1X)
- IL17RB (interleukin 17 receptor B)
- RPS4Y1 (ribosomal protein S4 Y-linked 1)
- ERC2 (ELKS/RAB6-interacting/CAST family member 2)
- MBNL2 (muscleblind like splicing regulator 2)
- DPY19L1 (dpy-19 like C-mannosyltransferase 1)
- S100A10 (S100 calcium binding protein A10)
- SNRPE (small nuclear ribonucleoprotein polypeptide E)
